CPC006 PC3 6H-BRD-K04853698-10.0
Homo sapiens, Enrichr library LINCS L1000 Chem Pert

Set type: genes differentially expressed after treatment with a drug or compound
Resource: https://clue.io/

Up-regulated or higher (195):
ASAP2, GPR107, BMP3, OGFRL1, ATXN2L, CALU, CDC14B, RAP1GAP, NOX4, ING1, TBC1D1, IFNGR1, B4GALNT1, EIF4B, HEMK1, FOXI1, ARIH1, ATP2B1, GPATCH1, OR2B2, GTF2H2B, ATP1A1, ATF4, JUN, IGSF9B,
HNRNPH3, HSPA1L, CYTH1, ZNF148, TRIM13, SYK, TAF1A, ARID5B, HAVCR1, MLX, KCNK10, GRIK1, SLC14A2, ATXN10, ZXDB, TDP2, NABP1, ANP32A, APOE, BCR, NPTN, CEP72, EDEM3, CAPN10, ABCF2,
HLF, RAB3GAP1, TRAPPC3, DDX31, CDC14A, CD6, HLA-DRA, P4HTM, ARL8B, KIR2DS2, LRPAP1, C1QA, DCAF11, DNAI2, CXCR5, ABHD2, ATP5F1D, TAF4, PHKB, ALDH18A1, MTERF3, ARL6IP4, IGKC, FUT3, CDC40,
NUDT21, ATP2C1, ITGB5, DHRS7, INF2, PLEKHH3, HOMER2, CEP76, JPT2, DTNA, KIF5C, CCHCR1, ATP11A, APMAP, CACNG5, GPR22, AURKA, RNGTT, INTS9, C1QB, TMEM230, EN1, TSKU, C5, RAD50,
CYP51A1, SMNDC1, LAP3, COCH, CACNG4, AASS, AHNAK, HNF4G, ABCA6, C11orf71, TAX1BP1, NOTCH1, UBE2C, AGK, PSME4, SZRD1, ASB1, ANGPTL2, PTPRF, CD47, ESR1, ARHGAP33, ZWILCH, FRY, CEACAM1,
GOLGA1, NRF1, AQP1, ARMC1, ENTREP3, ICOS, ARHGAP28, PRKAG2, FAM53C, KCND3, ZWINT, PRCP, ADAMTS7, AMDHD2, MCM3, CA14, MLN, ADH5, CCND2, GPX2, AP2S1, GGA2, AIRIM, GLO1, ABCA5,
CLDN7, CARMIL1, GZMA, EIF4E, EMC7, DDC, CHMP4A, FOXC2, ATF1, FZD3, AGO2, CCR9, LSM14A, PRDX1, COPZ2, EPB41L3, LHCGR, AKR1C3, NR2E3, NALF2, NOS3, COL1A1, COPS8, ARHGAP35, CETN1,
PSIP1, KAT8, ARHGEF3, TBXA2R, EI24, METTL16, ENPP1, RAD51C, MAMLD1, DNTTIP2, GYPA, CCDC59, HTR5A, AAK1, ABI2, CCDC6, VAV3, NPHP4, CASQ1, CERS4

Down-regulated or lower (123):
FOXO4, ADGRB2, APOL5, BLNK, NCK2, ARPP19, GABRR2, DCAF16, GYG2, RRN3, TMEM258, GTF2A2, SNHG20, C2CD2, GPATCH3, ASB1, NRAS, GFI1B, HSD17B12, GMIP, RPP38, SEC63, BMAL1, CYP2A7P1, TSR3,
HAMP, BLOC1S1, ABCC6, FH, FAM222B, ABCC8, CDKL5, DNPH1, CAMK2B, ATXN7L1, DAXX, CHN2, KDSR, BBIP1, BMP8A, COPB2, CIAO3, CD47, DENR, CDC16, BTBD7, C2, CDH18, CREB1, APC2,
LYRM1, DDR1, C19orf53, ASGR2, ANKRD27, NGRN, GOLGA7, DTNB, CASP7, TBC1D16, CD68, GNB1, IL6ST, TRIM2, GHITM, ADCY2, B4GALT7, AURKA, IGFBP6, HESX1, ADO, HIF1AN, ATP5PD, HGF, RPN1,
ANXA5, DEGS1, ADD3, H2BC5, ADCK2, CD84, B3GALT1, STAT5B, CFAP298, CIB2, H2BC12, PLA2G4A, CFP, BIN1, GPR25, GALNT10, CAPNS1, ABCF2, KNOP1, BCAT2, ANKRD2, DCAF7, MAPKAPK2, LSR, CYB5B,
GNPDA1, DLK2, BRCA2, CXCR1, DHRS2, CFLAR, FHL1, GATD3, DCAF6, OXCT1, TEFM, PTK2, CD86, FGF18, PSME2, PRR5, BTN3A1, DPY19L2P2, GABRP, CDC14A, FARS2, GFPT1, CASP2
